Set: BRD-K03736784_-666_HA1E_6.0_h_10.0_um
Species: Homo sapiens
Database: Harmonizome dataset LINCS L1000 CMAP Signatures of Differentially Expressed Genes for Small Molecules
Set type: small molecule perturbation
Association: gene-small molecule associations by differential expression of gene following small molecule perturbation
Measurement: gene expression by L1000 assay

Increased expression (104):
- CHORDC1 (cysteine and histidine rich domain containing 1)
- TXNL4B (thioredoxin like 4B)
- CDKN1A (cyclin dependent kinase inhibitor 1A)
- HSPA1A (heat shock protein family A (Hsp70) member 1A)
- CD14 (CD14 molecule)
- ZNF331 (zinc finger protein 331)
- SCG5 (secretogranin V)
- CDO1 (cysteine dioxygenase type 1)
- FKBP11 (FKBP prolyl isomerase 11)
- JADE3 (jade family PHD finger 3)
- HERPUD1 (homocysteine inducible ER protein with ubiquitin like domain 1)
- DUSP6 (dual specificity phosphatase 6)
- INSM1 (INSM transcriptional repressor 1)
- XBP1 (X-box binding protein 1)
- THBS2 (thrombospondin 2)
- FOS (Fos proto-oncogene, AP-1 transcription factor subunit)
- FCGR1BP (Fc gamma receptor Ib, pseudogene)
- APBB2 (amyloid beta precursor protein binding family B member 2)
- H2BC8 (H2B clustered histone 8)
- PLOD2 (procollagen-lysine,2-oxoglutarate 5-dioxygenase 2)
- GABBR2 (gamma-aminobutyric acid type B receptor subunit 2)
- TWF1 (twinfilin actin binding protein 1)
- EGR1 (early growth response 1)
- SCGB2A2 (secretoglobin family 2A member 2)
- SCGB1D2 (secretoglobin family 1D member 2)
- S100A14 (S100 calcium binding protein A14)
- ITM2A (integral membrane protein 2A)
- SLC16A1 (solute carrier family 16 member 1)
- PMAIP1 (phorbol-12-myristate-13-acetate-induced protein 1)
- IGFBP5 (insulin like growth factor binding protein 5)
- PELI1 (pellino E3 ubiquitin protein ligase 1)
- KRT23 (keratin 23)
- ABAT (4-aminobutyrate aminotransferase)
- 1060P11.3
- PDZD2 (PDZ domain containing 2)
- ODC1 (ornithine decarboxylase 1)
- DDIT4 (DNA damage inducible transcript 4)
- PDLIM5 (PDZ and LIM domain 5)
- PTN (pleiotrophin)
- TSPAN7 (tetraspanin 7)
- CPE (carboxypeptidase E)
- APOC1 (apolipoprotein C1)
- KIF14 (kinesin family member 14)
- BCHE (butyrylcholinesterase)
- RGS2 (regulator of G protein signaling 2)
- TAGLN3 (transgelin 3)
- TSPAN13 (tetraspanin 13)
- PRNP (prion protein (Kanno blood group))
- RUBCNL (rubicon like autophagy enhancer)
- DNAJB4 (DnaJ heat shock protein family (Hsp40) member B4)
- ACTG2 (actin gamma 2, smooth muscle)
- EDNRB (endothelin receptor type B)
- THY1 (Thy-1 cell surface antigen)
- GAP43 (growth associated protein 43)
- PSMF1 (proteasome inhibitor subunit 1)
- SPARCL1 (SPARC like 1)
- MAOB (monoamine oxidase B)
- NRCAM (neuronal cell adhesion molecule)
- C1QA (complement C1q A chain)
- A2M (alpha-2-macroglobulin)
- CD200 (CD200 molecule)
- SCN3A (sodium voltage-gated channel alpha subunit 3)
- NGRN (neugrin, neurite outgrowth associated)
- RARRES2 (retinoic acid receptor responder 2)
- MTSS1 (MTSS I-BAR domain containing 1)
- COL3A1 (collagen type III alpha 1 chain)
- FILIP1L (filamin A interacting protein 1 like)
- CLU (clusterin)
- RGCC (regulator of cell cycle)
- HSPH1 (heat shock protein family H (Hsp110) member 1)
- XIST (X inactive specific transcript)
- SNX10 (sorting nexin 10)
- IFI27 (interferon alpha inducible protein 27)
- EDN3 (endothelin 3)
- CTNND2 (catenin delta 2)
- SERPINF1 (serpin family F member 1)
- EPAS1 (endothelial PAS domain protein 1)
- GPRASP1 (G protein-coupled receptor associated sorting protein 1)
- HSPA6 (heat shock protein family A (Hsp70) member 6)
- TMSB15A (thymosin beta 15A)
- DNAJB9 (DnaJ heat shock protein family (Hsp40) member B9)
- GLUL (glutamate-ammonia ligase)
- PRKX (protein kinase cAMP-dependent X-linked catalytic subunit)
- ZBED2 (zinc finger BED-type containing 2)
- TMEM176B (transmembrane protein 176B)
- PCDH17 (protocadherin 17)
- ROBO1 (roundabout guidance receptor 1)
- CDK5R1 (cyclin dependent kinase 5 regulatory subunit 1)
- CRABP1 (cellular retinoic acid binding protein 1)
- IER5 (immediate early response 5)
- INHBE (inhibin subunit beta E)
- APPBP2 (amyloid beta precursor protein binding protein 2)
- MCAM (melanoma cell adhesion molecule)
- PLPPR1 (phospholipid phosphatase related 1)
- NT5E (5'-nucleotidase ecto)
- NSG1 (neuronal vesicle trafficking associated 1)
- FRY (FRY microtubule binding protein)
- SERPING1 (serpin family G member 1)
- LOC100505650
- BTG3 (BTG anti-proliferation factor 3)
- TRIB3 (tribbles pseudokinase 3)
- ADIRF (adipogenesis regulatory factor)
- CFH (complement factor H)
- PDGFRA (platelet derived growth factor receptor alpha)

Decreased expression (80):
TACSTD2, FOSL1, TCN1, STX1A, S100A2, LDLRAP1, DDX3Y, HOXA10, BST2, FOXC1, CXCL8, SLC16A3, RAD9A, SGSH, TNFAIP2, PI3, BCR, LGALS3BP, QPCT, ALOX5, SEMA3C, SMAD3, CXCL1, SPRR1A, CD59,
RAD51C, KDM5D, EIF1AY, FLNA, RPS4Y1, FGFR3, ALCAM, ITGBL1, DKK1, SVIL, PDZK1IP1, ADD3, OLFM4, NPC2, BIN1, SPTLC2, RNF167, QDPR, GLIPR1, PTGES, RRAGA, PPIF, HOXC6, DLST, CBR3,
NPY, HOXA5, SLC44A4, PTX3, MYC, WFDC2, SDC4, IER3, ACACB, AUTS2, NIBAN1, OBSL1, CFLAR, NOTCH2, ARHGEF2, FPGS, NFKBIA, ADGRE5, FZD2, DDB2, ERBB2, TGFBR2, CCN3, KEAP1, ADO,
BHLHE40, KRT16, FZD7, TRIM16, FOLR1
